Organism: Homo sapiens
Source: Harmonizome dataset LINCS L1000 CMAP CRISPR Knockout Consensus Signatures
Set type: gene perturbation
Association: gene-gene associations by differential expression of gene A following perturbation of gene B
Measurement: gene expression by L1000 assay

Increased expression (249):
GLOD4, IL32, HSPA1A, RELB, MAP7, CXCL10, ALOX5AP, CASP10, TNFSF10, IFIT1, TFF1, TICAM1, CRYAB, EGR1, TM4SF1, WARS1, PDZK1IP1, GBP1, PEG10, ZC3H12A, NIBAN1, IFI44, KRT7, MT1X, CXCL11,
ANXA1, CLIC3, HSPA6, OPTN, JUNB, SNX11, TPD52L1, GNAS, RRAGD, SIK1, IRS2, KRT14, ABLIM1, IFI27, BIK, KRT16, CSGALNACT1, TGM2, NRCAM, XIC, TIMM9, TAP1, TATDN2, KRT17, MX1,
LRRN3, CDA, DNAJB1, BHLHE41, SOX9, GALNT3, LCN2, CD163, ARHGEF3, PDGFC, OXTR, KCNJ16, HCP5, LAMC2, COL9A2, IFIT3, MAGEA3, RALB, C1QA, HERC6, BASP1, PARP12, RIGI, GALC, ADGRE5,
MMP7, COL15A1, GOLM1, LGALS3BP, IRF1, GBP2, LAMB3, STAT1, ITGA3, RBCK1, EPHA2, SLC7A7, KLK10, SAMD9, TAX1BP3, PPP1R15A, CLGN, MVP, IL1RN, DNAJB2, LIMK2, ZEB1, KYNU, RRBP1, IFI35,
TNNC1, KRT81, SARS1, KLK11, DNAJC12, HSPH1, LUM, SULT1C2, PLBD1, HERC5, TACSTD2, EGR2, SUPV3L1, BCL3, FOSB, PRSS21, APOL1, FOSL2, MT1G, DLK1, VSIG4, TRIM29, RSAD2, ATF3, CHST11,
MGLL, NDFIP1, TNFAIP2, PSEN1, MAP7D1, LAMP3, TARS1, MN1, TGFB1, CXCL8, GALNT7, AQP3, EGFL6, RRP12, EHBP1, ZNF185, TIPARP, ZIC1, TNFRSF21, PRAME, OAS1, NCAM1, MMP2, OSBPL10, CFB,
CKM, GRN, USP18, IFI44L, CYBB, MT2A, TADA2A, CD55, PMEPA1, INHBB, ARG2, TARP, GPX3, TNFAIP3, CX3CL1, GCNT3, NXN, CD70, EFNA1, RHOF, TRIB3, DUSP5, CSF1, IGF2BP3, C1QB,
RNF167, GIMAP4, COL7A1, KLF4, SEMA3C, CRISPLD2, NFKBIE, PFKP, ABAT, TMEM147, MRM3, PKP1, CCNE1, UBR4, MX2, RUBCN, PITX3, PLAUR, GGT1, TYMP, PI3, IFRD2, UCP2, LONP1, INAVA,
VPS45, PCP4, IRF9, CTSZ, TNFSF4, CD14, ELMO1, TPCN1, CXCL1, MALL, IFI6, AMDHD2, PIM1, PPIF, TCIM, AIM2, IFIH1, TNIP1, IFRD1, FXYD3, CLTB, SLC2A5, CXCL5, TRAF3, CAPG,
CHRNA1, ACP2, CD53, TACC2, SOBP, TES, MINK1, FAM50A, FOXN3, MT1H, CXCL13, H2AC6, MXRA5, RIPK2, SPINT1, KCNN4, L1CAM, KIF2C, POSTN, MAN1C1, LYPD3, NAB1, TMEM140, CCL8

Decreased expression (250):
GAPDH, PTK2, USP7, BEX1, NPIPB3, SERPINF1, RPS4Y1, NUSAP1, ADH1B, ADIRF, RBM3, RPA3, C7, GUSBP3, TMT1A, HMGB3, SYT1, EIF1AY, DCLK1, NRGN, NR2F2, CLU, OLFM1, LEFTY1, CCL19,
HMGB2, HELLS, SEPTIN10, ZNF721, CA2, ATP8B1, CDH1, KDM5D, PRKAR2B, NPY1R, TOX3, CASP2, LITAF, ZNF160, SPINK1, BPHL, PCLAF, UGT2B15, ADH1C, STK17A, NPM3, PLS3, CYB5A, RSRP1, ZNF652,
PRR11, BCHE, L1TD1, IGFBP2, DHFR, WSB1, C4BPA, COL21A1, CRIP1, EIF2S3, FMO3, ITGB3BP, ENC1, THBS1, EMP2, ESR1, HMGN5, KHDRBS3, RSL24D1, PID1, NOTCH2NLA, TMBIM4, HPGD, CXADR, THY1,
CD81, NPTX2, PLEKHF2, DDX3Y, ABHD18, FASN, POLE2, ANXA6, ARL6IP1, CD99, ALDH1A2, HNRNPA3, SCD, DEGS1, SDHD, SYBU, MMP9, NPM1, TBCA, HSD11B1, CD9, SELENOP, PAPSS2, LARS1, HP,
BHMT, HAUS2, LRRC37A3, ITM2C, ATP5ME, NDN, CDC42, CALD1, TMEM50B, SDC1, CYP2B6, ISYNA1, FRZB, MS4A1, SLC25A6, CYP4B1, CLEC11A, GTF2H3, NDUFA7, CD52, PFDN4, GLTP, TOB1, KLHL27, PLPBP,
CEACAM5, BARD1, PIR, TPRKB, LAMP5, SNAP25, PRP4K, MECOM, TCF7, HNRNPL, C1orf174, DIP2A, LPAR1, ACAT2, HS3ST2, NANOG, OPN3, NAP1L1, AP3S1, LYPLA1, PRDX2, RPL13, KCNE4, COXFA4, AMBP,
SLC3A1, SDHAF3, CPB2, LDB2, UBE2G2, DDHD2, HPRT1, UGT2B17, HPR, TUBA1A, FBXW12, ITIH3, POU5F1B, SCGB2A1, DKFZP586I1420, APOC1, EPS8, KIF14, CACNA2D2, PLA2G12A, FBXO5, HEY1, COMMD8, DNASE1L3, SLC25A5,
MAGT1, ACSL5, FGF13, RAPGEF5, CFHR2, TSPAN31, NDUFB6, PKP2, F2R, CXCL12, LONP2, METTL5, NDUFA6, ZNF277, CHP2, RWDD1, CEP15, YWHAB, SLC27A5, ID2, DBF4, CKS2, PLN, NID1, PRSS12,
PRC1, CNTNAP2, PIN1, ATP5MG, RGS4, AQP9, SCAF11, H2AZ1, NUTF2, RPL13A, PTGER3, APCS, SH3BGRL, CAMLG, ENO1, CCZ1B, CRIP2, GRB14, ARPP19, COX7B, ELOB, ALPK1, NDUFA1, ZNF207, CRYZ,
EEF1D, SEMA6A, STRN3, CP, RRM2, TFDP1, DCUN1D4, TRA2A, PPA2, ATG3, GSTO1, EGLN3, DMAC2L, SCAF4, FABP1, PRKCB, RNF138, HMMR, TFF3, UQCRC2, RBBP4, SNRNP25, EIF3I, ARG1, TOM1L1

Set: TBX21
T-box 21. This gene is a member of a phylogenetically conserved family of genes that share a common DNA-binding domain, the T-box. T-box genes encode transcription factors involved in the regulation of developmental processes. This gene is the human ortholog of mouse Tbx21/Tbet gene. Studies in mouse show that Tbx21 protein is a Th1 cell-specific transcription factor that controls the expression of the hallmark Th1 cytokine, interferon-gamma (IFNG). Expression of the human ortholog also correlates with IFNG expression in Th1 and natural killer cells, suggesting a role for this gene in initiating Th1 lineage development from naive Th precursor cells. [provided by RefSeq, Jul 2008] (NCBI Entrez Gene Database, 30009)
Link: https://ncbi.nlm.nih.gov/gene/30009
